# LJP009 HCC515 24H-KIN001-055-0.37

Organism: Homo sapiens
Source: Enrichr library LINCS L1000 Chem Pert
Set type: genes differentially expressed after treatment with a drug or compound
Resource: https://clue.io/

Up-regulated or higher (35):
AGTR1, ALDH1A1, C2CD5, C4BPA, CAPN1, CASP7, CCL5, CD8A, CLU, CTSW, CYB5A, DPT, FOLR1, FXYD3, GSTA4, GZMH, IDH1, IDO1, IGFBP2, KLRK1, LAT2, LY6E, MAOB, MICALL1, MXRA7,
NKG7, NUPR1, PRC1, PRF1, PROM1, SELENBP1, SLC15A2, TIMM22, TSC22D3, XCL1

Down-regulated or lower (48):
- PRG2 (proteoglycan 2, pro eosinophil major basic protein)
- INHBA (inhibin subunit beta A)
- PLBD1 (phospholipase B domain containing 1)
- CCN2 (cellular communication network factor 2)
- IGF1 (insulin like growth factor 1)
- IGFBP5 (insulin like growth factor binding protein 5)
- STC1 (stanniocalcin 1)
- DEFA4 (defensin alpha 4)
- WASHC4 (WASH complex subunit 4)
- SRGN (serglycin)
- CD24 (CD24 molecule)
- GPX3 (glutathione peroxidase 3)
- S100P (S100 calcium binding protein P)
- HLA-DPA1 (major histocompatibility complex, class II, DP alpha 1)
- ARL4C (ARF like GTPase 4C)
- RGS5 (regulator of G protein signaling 5)
- G0S2 (G0/G1 switch 2)
- THBS4 (thrombospondin 4)
- SIK1 (salt inducible kinase 1)
- TUBA4A (tubulin alpha 4a)
- TCN1 (transcobalamin 1)
- FOSL1 (FOS like 1, AP-1 transcription factor subunit)
- POU2AF1 (POU class 2 homeobox associating factor 1)
- AXL (AXL receptor tyrosine kinase)
- EREG (epiregulin)
- CEACAM8 (CEA cell adhesion molecule 8)
- CXCL1 (C-X-C motif chemokine ligand 1)
- UGCG (UDP-glucose ceramide glucosyltransferase)
- KDM3A (lysine demethylase 3A)
- CALM3 (calmodulin 3)
- FERMT1 (FERM domain containing kindlin 1)
- NFIB (nuclear factor I B)
- SPOCK1 (SPARC (osteonectin), cwcv and kazal like domains proteoglycan 1)
- POSTN (periostin)
- CLC (Charcot-Leyden crystal galectin)
- VCAN (versican)
- SERPINB5 (serpin family B member 5)
- PHKA1 (phosphorylase kinase regulatory subunit alpha 1)
- IGL (immunoglobulin lambda locus)
- CXCL14 (C-X-C motif chemokine ligand 14)
- SOX9 (SRY-box transcription factor 9)
- BHLHE41 (basic helix-loop-helix family member e41)
- HK2 (hexokinase 2)
- HEPH (hephaestin)
- CYP1B1 (cytochrome P450 family 1 subfamily B member 1)
- WNT5A (Wnt family member 5A)
- CDA (cytidine deaminase)
- TGFA (transforming growth factor alpha)
